Set: CPC011 A549 24H-carmofur-10.0
Species: Homo sapiens
Database: Enrichr library LINCS L1000 Chem Pert
Set type: genes differentially expressed after treatment with a drug or compound
Resource: https://clue.io/

Up-regulated or higher (64):
ACAA2 ACKR4 ACSBG1 ADRA2A AHR ALOX5AP APOE ARID4B ASAP3 ASCL1 ASPN ATP2B1 ATRAID BTF3P11 CASC3 CCDC177 CCHCR1 CCNF CEP83 CFLAR COPZ1 CREB1 CYLD CYP1A2 DAG1
DCAF7 DDB2 DDIT4 DGCR6L DLEC1 DNAI2 DPT EDEM1 ELOVL6 FAM163A FASN GGCX GNL3L H2BC8 IDH3A ITGB4 KCNMA1 LINC01565 NOSIP NOX4 NR1H2 NSUN5 NSUN5P1 OLFML2B P2RY14
P2RY2 PRB1 PRX PSMB10 RAC2 RASGRF1 RBCK1 SFN SLC5A6 TATDN2 TCERG1 TGM2 TLE6 ZNF329

Down-regulated or lower (51):
- CALR (calreticulin)
- RECK (reversion inducing cysteine rich protein with kazal motifs)
- CEP104 (centrosomal protein 104)
- DNTTIP2 (deoxynucleotidyltransferase terminal interacting protein 2)
- KXD1 (KxDL motif containing 1)
- DVL1 (dishevelled segment polarity protein 1)
- CRYBB1 (crystallin beta B1)
- SEC61A2 (SEC61 translocon subunit alpha 2)
- BRCA2 (BRCA2 DNA repair associated)
- KCNQ2 (potassium voltage-gated channel subfamily Q member 2)
- CLTCL1 (clathrin heavy chain like 1)
- EML3 (EMAP like 3)
- LDLRAP1 (low density lipoprotein receptor adaptor protein 1)
- RFC2 (replication factor C subunit 2)
- PTPRC (protein tyrosine phosphatase receptor type C)
- STX1A (syntaxin 1A)
- AP1S1 (adaptor related protein complex 1 subunit sigma 1)
- TRAM2 (translocation associated membrane protein 2)
- PGRMC1 (progesterone receptor membrane component 1)
- ZMIZ1 (zinc finger MIZ-type containing 1)
- AGL (amylo-alpha-1,6-glucosidase and 4-alpha-glucanotransferase)
- XK (X-linked Kx blood group antigen, Kell and VPS13A binding protein)
- ATN1 (atrophin 1)
- RFX5 (regulatory factor X5)
- DMAC2 (distal membrane arm assembly component 2)
- MBNL1 (muscleblind like splicing regulator 1)
- SNCA (synuclein alpha)
- BSPRY (B-box and SPRY domain containing)
- EPHA3 (EPH receptor A3)
- C3 (complement C3)
- CDC42 (cell division cycle 42)
- APOA1 (apolipoprotein A1)
- DUSP7 (dual specificity phosphatase 7)
- AAK1 (AP2 associated kinase 1)
- PCLAF (PCNA clamp associated factor)
- KPNB1 (karyopherin subunit beta 1)
- ABCC8 (ATP binding cassette subfamily C member 8)
- ACADL (acyl-CoA dehydrogenase long chain)
- EIF4EBP1 (eukaryotic translation initiation factor 4E binding protein 1)
- PLEKHH3 (pleckstrin homology, MyTH4 and FERM domain containing H3)
- CENPC (centromere protein C)
- CDK10 (cyclin dependent kinase 10)
- FMO2 (flavin containing dimethylaniline monoxygenase 2)
- BMAL1 (basic helix-loop-helix ARNT like 1)
- GUCY1A2 (guanylate cyclase 1 soluble subunit alpha 2)
- ATP6V1D (ATPase H+ transporting V1 subunit D)
- KNOP1 (lysine rich nucleolar protein 1)
- RAB31 (RAB31, member RAS oncogene family)
- IGHM (immunoglobulin heavy constant mu)
- OR10J1 (olfactory receptor family 10 subfamily J member 1)
- SLC19A4P (solute carrier family 19 member 4, pseudogene)
